# CPC009 A375 6H-BRD-K03857568-10.0

Organism: Homo sapiens
Source: Enrichr library LINCS L1000 Chem Pert
Set type: genes differentially expressed after treatment with a drug or compound
Resource: https://clue.io/

Up-regulated or higher (79):
ALDH18A1, ANKRD10, APEH, AQP1, ARHGAP35, ARID5B, ATP2B3, AURKA, BCLAF1, BTF3P11, C11orf71, C6orf62, CALU, CCDC59, CD44, CDC42, CDC45, CDKN1B, CEP104, CEP85, CHD8, CIB2, COLQ, COPZ2, CUL9,
DICER1, DTNA, EN1, ERBIN, FOXC2, GTF2E2, HAVCR1, HLF, HLTF, HNF4G, HSP90B1, HSPG2, HSPH1, IBTK, ICA1, IGHM, IL16, IL1R1, LAP3, LCP1, LST1, MFNG, MOG, NCK1, NPAS1,
NPBWR2, NPEPL1, NPTN, NPTX1, NREP, P2RY13, PGRMC1, PHGDH, PLCE1, PMP22, PMS2P5, POLG2, PPAN, PRCP, PRKAG2, PTK2B, PTMA, PTPRF, REEP4, RITA1, RPA1, SEC61A2, SMNDC1, SNTB2, TCERG1,
UBQLN2, UTP14A, VAMP4, ZNF586

Down-regulated or lower (32):
HHLA1, ZYX, ASGR2, ASPH, BDH2, ZSCAN16, CD33, HAND2, AGPAT3, JMJD6, LYRM1, BCR, APOC4, LDAH, ASS1, ANXA7, KAZN, ZNF783, AFM, IDH2, HAX1, ATN1, CCKBR, ZSCAN12, PDE4DIP,
CD55, ABCF3, ADGRB3, AGPAT4, BZW1, SCP2, TNFRSF4
